Gene set: Analysis Actn2 Knockout Cardiomyocytes GSE136079 1
Species: Mus musculus
Database: Enrichr library RNAseq Automatic GEO Signatures Mouse
Study: GSE136079
Set type: genes differentially expressed between conditions of a GEO RNA-seq study

Up-regulated or higher (250):
Gprasp1, Otulin, Myo9b, Vps37c, Armcx2, Rasa3, Lpar3, Lman1l, Sertad4, Spsb4, Cyria, Tigd4, Slc37a1, Popdc3, Frem2, Heatr5b, Slc39a6, Ddc, Setd7, Trim32, Hectd2, Tnni1, Wnt5b, Usp11, Tlr4,
Nt5e, Ankrd45, Sdc2, Clic5, Gria3, Syt11, Haus8, Nudt18, Zyx, Ptk2b, Hspb7, Mtus1, Map4, Sulf2, Nav1, Etv5, Golm2, Ddr1, Tspan9, Mapt, Bbs4, Uchl1, Ankrd10, Abcc1, Pdlim3,
Ptpn21, Clu, Cdc42se1, Tuba1a, Ttll7, Cbx5, Arvcf, Prmt2, Ormdl3, Prnp, Morn4, Grk5, Arnt2, St3gal2, Dync1li1, Mmel1, Fzd2, Tspyl5, Sorbs2, C1qtnf6, Synpo2l, Ppfia4, Stk38l, Gyg1, Pwwp3b,
Fam20c, Jpt1, Ccdc8, Pam, Ep300, Shisa4, Synm, Enah, Ankrd1, Adamtsl5, Wdr6, Pxylp1, Tulp4, Tox3, Map3k7cl, Qsox1, Trim35, Flnc, Golim4, Pcdhga7, Casq1, Pcdhga10, Mmp23, Slmap, Anxa4,
Daam1, Gpx3, Ext1, Alpk3, Itga9, Adam9, Slc23a2, Mpdz, Nrap, Pdlim7, Alpk2, Ntn4, Fhl1, Gas2l3, Slc38a1, Scube2, Anxa5, Sphkap, Adgra3, Lamc2, Smim14, Pik3r3, Sema3d, Krt80, Synpo,
Arhgef40, Cspg4, Mybpc2, Prss23, 2310022B05Rik, Atp8a2, Itga5, Lrp8, Satb1, Nppa, Myl12a, Ears2, Rtn4, Napepld, Cep85, Angptl2, Dhx32, Prelid2, Rras2, Igf2r, Ces5a, Inhba, Kirrel3, Tln1, Calhm5,
Sema3b, AW551984, Ptgds, 1110002E22Rik, Fat1, Dab2ip, Popdc1, Efna5, Fam168a, Arrdc3, Tgfb2, Sipa1l1, Tnfrsf12a, Xirp2, Hspa1l, Prrx2, Hacd4, Lancl3, Grb10, Tmem132a, Map1a, Arhgef6, Slc24a2, Mapk4, Slc6a6,
Cttn, C1ql3, Cyld, Wif1, Nt5c2, Plaat3, Plcg2, Fam171a2, Fstl3, Bambi, Cercam, Col4a5, Klhl40, Sh3rf3, Kif26b, Strn, 2900026A02Rik, 1500009L16Rik, Strip2, Traf3, Rras, Dpysl3, Slain2, Lta4h, Camk2b,
Fbn2, Prkg1, Slitrk4, Eda2r, Masp1, Cd44, Ptpn13, Ppm1e, Pak6, Scx, 6430548M08Rik, Sgcg, Irs1, Dusp8, Chrnb1, Ltbp3, Paqr8, Atg13, Prkci, Mllt11, Ankrd23, Cp, Gprasp2, Myh10, Arhgap24,
Adamts8, Ptpro, Gask1b, Cul9, Cfap43, Ror1, Mapk12, Ephx1, Tax1bp3, Cacna1g, Rhoc, Ccdc136, Rorb, Tmtc1, Kremen1, Sntg2, St6galnac4, Panx1, Mr1, Capza1-ps1, Pea15a, Cracd, Gnao1, Ccn4, Tent5a

Down-regulated or lower (250):
2310061I04Rik, A530016L24Rik, Abcd3, Abhd8, Acaa2, Acadm, Acadvl, Acat1, Acss1, Acta2, Actn2, Adhfe1, Adk, Agpat2, Agt, Agtpbp1, Alad, Alas1, Aldh5a1, Aldh9a1, Amz2, Aqp4, Art1, Asb10, Asb14,
Atp5f1a, Atp5f1b, Atp5f1c, Atp5mc1, Atp5mc3, Atp5pb, Atp5po, Atpaf1, BC004004, Bri3bp, Bsg, Ca14, Carnmt1, Cdk6, Cenpf, Cenpv, Chchd3, Ckb, Ckm, Clpx, Clybl, Cmbl, Cmss1, Coq3, Coq6,
Coq9, Cox4i1, Cox5a, Cox7a1, Cpt2, Crat, Cs, Ctsc, Ctsh, Cyc1, Decr1, Dgat2, Dglucy, Dhrs11, Dlc1, Doc2g, Dpysl4, Dusp18, Ech1, Echs1, Eci1, Eci2, Egln3, Eif4e3, Elmod3,
Eno3, Entpd6, Etfa, Etfb, Etfdh, Fahd1, Fars2, Fbp2, Fbxl22, Fh1, Foxred1, Fth1, G0s2, Galm, Gas1, Gatd3a, Gcdh, Gid8, Gm3558, Gmnn, Gpr157, Grm1, Gstm1, Hadh, Hadha,
Hadhb, Hcn2, Hibadh, Hsd3b7, Hspa9, Hspd1, Idh3a, Idh3b, Idh3g, Ifngr2, Il10rb, Immt, Isca1, Itgb1bp2, Itk, Jam2, Kcnd2, Kcnip2, Kiz, Kyat3, L2hgdh, Lactb2, Larp1b, Ldhb, Ldhb-ps,
Lgals4, Lpl, Lratd1, Lrg1, Lrtm1, Macrod1, Magix, Mapk14, Mccc2, Mcm2, Mcrip2, Mdga1, Mdh1, Mdh2, Mfn1, Mlf1, Mpc2, Mrpl14, Mrpl18, Mrpl3, Mrpl30, Mrpl41, Mrps35, Mrps9, Mterf2,
Mtfp1, Mtres1, Mylk4, Naprt, Ndufa10, Ndufa8, Ndufa9, Ndufb10, Ndufb7, Ndufb8, Ndufs2, Ndufs3, Ndufs7, Ndufs8, Ndufv1, Ndufv2, Nmnat1, Nod1, Nqo2, Nt5dc2, Optn, Paqr4, Pde1c, Pdhb, Pdk2,
Pdss1, Pdss2, Pex11a, Pgap2, Phb1, Phkg1, Phyh, Pitpnc1, Pla2g12a, Pla2g5, Plin5, Pm20d1, Pptc7, Prdx3, Prdx5, Prkab1, Prodh, Psme1, Pxmp2, Pxmp4, Rbfox1, Rgs7, Rhot2, Rmdn1, Rmnd1,
Rnaset2b, Rp1, Rpl3l, Rtn4r, Rxrg, Samm50, Sccpdh, Scn4a, Scn4b, Sdhb, Selenbp1, Slc22a3, Slc25a11, Slc25a20, Slc25a3, Slc25a4, Slc2a4, Slc36a2, Slc40a1, Slc41a3, Smco1, Snx22, Socs3, Sod2, Sord,
Spata33, Spop, Stk39, Stom, Sucla2, Suclg1, Suclg2, Syt7, Tango2, Me1, Tmem143, Tmem70, Tpm1, Tppp, Tppp3, Ttll1, Uqcrc1, Uqcrc2, Uqcrfs1, Vegfb, Wnk2, Wnt5a, Yars2, Ybx1, Zfyve21
